Organism: Homo sapiens
Source: Harmonizome dataset CM4AI KOLF21J CRISPRi Gene Perturbation Atlas
Set type: gene perturbation
Association: gene-gene perturbation associations by differential expression of gene A following perturbation of gene B
Measurement: gene expression by RNA-seq

Increased expression (266):
MAP3K19, MAEL, SLC9A2, PTGDS, CRHBP, CA9, STAB1, ASIC4, BLNK, MYOT, BTNL2, UROC1, CHRD, RTBDN, CBX8, NPPB, BCL2L15, C4BPA, CPNE8-AS1, PEAK3, ZPBP, ZBED6, SGK2, TMPRSS12, DSPP,
CPHXL2, VNN1, CELA3B, PDZD9, IL37, IL22RA1, SPINK4, TTC36, TNFSF15, TM4SF20, NCF4, CD209, OSGIN1, HCRTR1, HAPLN3, GLYAT, TNNI1, RRAD, GJB4, FFAR4, OR5V1, SGCA, PRDM13, PNLDC1, LGALS2,
LOC105378220, ATP1A4, GYS2, FGF7, SMIM5, DIO3, LPA, MTTP, PAX8, XCL1, TUBB1, PBOV1, HCRTR2, CDRT15, CIMIP2B, YIPF7, ROPN1L, ROPN1B, TRPC7, TCERG1L, STMN4, OTOR, C20orf202, RDH8, GBP6,
DEFB108B, TLE7, SMIM32, RNF228, C8orf90, RHEX, STPG3, H1-8, CALHM5, GK3, HTD2, MYPN, KHDC1L, ATP13A4, DNMT3L, TBX20, ACR, GPR6, TMPRSS11F, HRH4, CARD16, LRRTM2, LIPC, ACTL10, SPMAP1,
HTR3B, GATA5, OR7D2, DLK2, DLK1, FMR1NB, RNF113B, GOLGA7B, CBLN3, ENTHD1, CLEC4C, ASTL, ERICH3, ILDR2, HLA-DQA1, SHOX2, LY96, APLNR, CYP8B1, SMLR1, KCNK7, TMEM132E, TF, KRT17, CYBB,
FBXO40, RAB40AL, C22orf42, COX7B2, CALHM1, KCNN4, ADAM7, ANKRD60, TEKT1, CYP26B1, ADGRA1, HRCT1, SLC22A24, CST1, SPINK9, CST4, ANKRD55, GFRAL, MAGED4B, DYTN, CLEC18B, DKK1, KCNJ15, OR56B4, GOLGA8T,
OR8J1, MLC1, EFCC1, MYADML2, TSPAN19, SLITRK2, ADGRF5, PSG8, PRSS38, SYS1, LRRC24, IBSP, ALOX15B, UBXN10, LHX5, OR1B1, ANKRD33, ALLC, LHX2, SCML4, UNC93A, SPATA16, SAR1A, FAM20A, MCF2L2,
LRRC75A, ZNF792, MYO19, GLI4, NT5C2, C11orf42, PSMD7, CST6, RIMKLA, RRM2, PKD1, PTPRJ, RBM8A, DSC2, TERT, TTLL10, MYOZ3, IFRD2, ZWILCH, GNL3, CEP43, FIG4, BCL2L1, PAIP2, PLSCR4,
CCDC60, SLITRK3, FSHR, VENTX, WFDC13, SLC2A9, HTR3E, APOA1, TSPAN16, NOTCH2NLA, ARMCX6, SAMD11, PHYHD1, ZNF473, ITPR3, ADAMTSL2, HIF3A, UHRF2, DUS3L, GON7, FREM1, SLC6A15, SAMM50, HK2, SHE,
BOLA2B, H2AC16, YRDC, ELMO1, DPH5, DTL, PTPRO, SNAPC2, ABI1, WDR27, GSDMB, MOB1A, SLC6A16, CRAT, C2CD3, GTF2IRD1, DGKQ, NTAN1, AKTIP, MCM3, ABCC5, SLC30A6, NUCB2, SLIT2, C5orf58,
CRK, H4C5, RHEBL1, L1CAM, ZNF653, MEIS1, MICAL2, SLC35G1, ATG2B, MLH1, SLC7A5, FANCB, WARS1, CORT, CSTB, KIAA2013

Decreased expression (117):
GATA4 NBPF8 LMNTD2 SLC31A2 TMOD4 DOK7 NCCRP1 ETV2 PRODH SPINT4 RP1 TAS2R46 SLCO1C1 TMIGD2 POSTN LYNX1 PLG PABPC1L2B SAMD15 EXOC3L1 IRF2-DT ZNF98 SYCP1 OR2A42 HGD
ASB17 ACSM1 SOSTDC1 ANKRD53 CD52 STRC TBXA2R CXCR6 TEX11 CCDC13 SLC12A2 ZNF784 PROCR PLP1 PTPN4 NDUFAF4 TRPC1 CDS1 PYCR2 RPL11 WSCD2 PPRC1 FRMD6 RAB24 F3
CCNY MPPED2 CATSPER4 PI15 RPS4X ZNF514 SLC33A1 ZNF750 OGA PRRG2 ZDHHC11B FGF22 REEP6 LDB3 LLGL2 NAAA CYLD REPS1 NFE2L3 IFT43 KDM4D LECT2 TMEM254 FRMPD2 CMTM1
RLN1 REM2 METTL23 RHPN2 NHEJ1 CCNJ FAM24B SLCO4A1 VMAC TMEM190 AKIRIN1 IDUA H3-3A TBPL1 POLR2H GNA14 FUT1 BCAT2 TXNDC9 PABPC1L DUSP6 ODAD3 DNAJC11 LSM10 VPS41
MT1X NYNRIN MUSTN1 NCR1 GAK PLXNA1 ZNF335 GPR63 ESCO2 NIPA1 TMPRSS11E PAFAH1B3 PCBP1 FOXO3 COPG2 SPSB4 POLE4

Gene set: FAM47E
family with sequence similarity 47, member E.  (NCBI Entrez Gene Database, 100129583)
